Organism: Homo sapiens
Source: Enrichr library LINCS L1000 Chem Pert
Set type: genes differentially expressed after treatment with a drug or compound
Resource: https://clue.io/

Up-regulated or higher (63):
ABHD4, AIM2, ALDH1A3, ALDOB, ANXA10, APOBEC3B, APOD, ASL, CASP7, CEP15, CR2, CYP1B1, DNMBP, ELOVL5, FOSL1, GABRP, GOLM1, HMGA1, HMOX1, HSPA1A, HSPA6, HTATIP2, IFI16, IGHD, IRAG2,
KCNN4, L1CAM, LBP, LTF, MAFF, NBPF10, NRGN, PDCD4, PF4, PFKP, PIK3R1, PIP, PPDPF, PRAF2, PRSS3, RIOK3, S100A2, SLC15A2, SMAD3, SNAI2, SOX9, SPEN, SPOCK1, SQSTM1, SRD5A1,
SRRM2, STX1A, SUV39H1, SYT11, TFAP2B, TGM2, TLR4, TMC5, TOMM34, TXNRD1, UCHL1, UGT2B28, ZNF274

Down-regulated or lower (97):
ABCG2, ACP5, ACTA1, ALDH7A1, AMIGO2, ANXA6, APOC1, APOE, AQP3, ASS1, B3GNT1, BAD, C1QA, C1QB, CA12, CADM1, CCL20, CCN2, CCND2, CD24, CDH1, CKB, COL1A2, CPA3, CXCL9,
CYP4B1, DES, DPYSL2, ENPP2, FABP7, FCGBP, FGFR4, FHL1, FILIP1L, FLT1, GPM6A, GPNMB, GPX3, IARS2, IFITM3, IGFBP2, IRS1, ITM2C, KRT8, LAMC1, LITAF, LPCAT1, LYZ, MAGEA3, MAGED2,
MPZL2, MRPL19, MRPL57, MYO5C, NDNF, NUPR1, NXN, P3H2, PAICS, PDGFC, PDZD2, PEG3, PHKA1, PPIC, PRDX2, PTGDS, PXDN, QPRT, RPN1, S100A10, S100A14, S100P, SCAND1, SCD, SDC2,
SERPINA1, SERPINF1, SET, SIK1, SLC24A3, SPARCL1, SPINT2, SPP1, STMN1, TGFBR2, TIMM8B, TNIP1, TNNC1, TNNT1, TNS3, TSPAN13, TYROBP, UBE2G2, UCP2, UGP2, VSNL1, ZBED2

Set: LJP007 HEPG2 24H-NVP-BGT226-1.11
